Organism: Homo sapiens
Source: Enrichr library LINCS L1000 Chem Pert
Set type: genes differentially expressed after treatment with a drug or compound
Resource: https://clue.io/

Up-regulated or higher (25):
- CA2 (carbonic anhydrase 2)
- PECAM1 (platelet and endothelial cell adhesion molecule 1)
- FBP1 (fructose-bisphosphatase 1)
- TFPI (tissue factor pathway inhibitor)
- MAST2 (microtubule associated serine/threonine kinase 2)
- KCTD12 (potassium channel tetramerization domain containing 12)
- HSPA6 (heat shock protein family A (Hsp70) member 6)
- COMP (cartilage oligomeric matrix protein)
- AGR2 (anterior gradient 2, protein disulphide isomerase family member)
- MSN (moesin)
- CSTA (cystatin A)
- DPP4 (dipeptidyl peptidase 4)
- DPYD (dihydropyrimidine dehydrogenase)
- ALB (albumin)
- CHI3L1 (chitinase 3 like 1)
- CD36 (CD36 molecule (CD36 blood group))
- GRB10 (growth factor receptor bound protein 10)
- ANXA1 (annexin A1)
- ACLY (ATP citrate lyase)
- MDFIC (MyoD family inhibitor domain containing)
- PMP22 (peripheral myelin protein 22)
- FN1 (fibronectin 1)
- PGC (progastricsin)
- PDZK1IP1 (PDZK1 interacting protein 1)
- SLC4A4 (solute carrier family 4 member 4)

Down-regulated or lower (11):
IRS1, JADE2, KCNH2, PBX1, PSPH, SLC16A6, SLC24A3, SNAP25, TFAP2A, TMEM100, TSEN2

Set: LJP006 BT20 3H-linifanib-1.11
